CPC008 MCF7 24H-BRD-K57353465-10.0
Homo sapiens, Enrichr library LINCS L1000 Chem Pert

Set type: genes differentially expressed after treatment with a drug or compound
Resource: https://clue.io/

Up-regulated or higher (77):
ACTL6B ARL6IP4 ANAPC5 VIPAS39 OTOF TOX4 ADAP2 INHBE CAND1 NCK2 ALDH1A3 PNLIPRP2 SEC63 METTL4 ATXN7L1 KHDRBS3 NRG1 AAGAB ART3 PPAN BRF2 ISG20L2 PRY TM9SF3 TBC1D1
CLPP ATP6V0E1 ARHGAP19 KAT7 NUDT21 C1orf56 TCF12 PTPN21 KHDRBS1 ANKRA2 SHTN1 SERPINA6 FOXM1 BRAP ASMTL ZNF91 KNL1 GAPDH PRPF18 GNL3L BBX BRD3OS KIF17 GM2A H3C11
APEH FAH FBLN2 NYX DUSP26 FGA VCAM1 TGFB1 CLTB AMDHD2 ATP6V1D NOS2 ZNF10 IFNA2 CLCNKB HBB AP3S2 ARHGAP28 HNRNPD CEP104 BRCA2 MARS1 KCND3 XPNPEP1 ASGR2
HIRA RABGAP1

Down-regulated or lower (134):
- ABCA6 (ATP binding cassette subfamily A member 6)
- ABCG1 (ATP binding cassette subfamily G member 1)
- ABR (ABR activator of RhoGEF and GTPase)
- ACAT2 (acetyl-CoA acetyltransferase 2)
- ACTG1 (actin gamma 1)
- ADAM17 (ADAM metallopeptidase domain 17)
- ADCY9 (adenylate cyclase 9)
- ADM (adrenomedullin)
- ADSS2 (adenylosuccinate synthase 2)
- AGPAT1 (1-acylglycerol-3-phosphate O-acyltransferase 1)
- AGRN (agrin)
- AKAP13 (A-kinase anchoring protein 13)
- ALMS1 (ALMS1 centrosome and basal body associated protein)
- ALOXE3 (arachidonate epidermal lipoxygenase 3)
- ANK2 (ankyrin 2)
- APBA1 (amyloid beta precursor protein binding family A member 1)
- ARHGEF18 (Rho/Rac guanine nucleotide exchange factor 18)
- ASIC2 (acid sensing ion channel subunit 2)
- ATP2B2 (ATPase plasma membrane Ca2+ transporting 2)
- ATP5PO (ATP synthase peripheral stalk subunit OSCP)
- ATP6V0E1 (ATPase H+ transporting V0 subunit e1)
- BACE2 (beta-secretase 2)
- BAMBI (BMP and activin membrane bound inhibitor)
- BCKDHB (branched chain keto acid dehydrogenase E1 subunit beta)
- BECN1 (beclin 1)
- BTF3 (basic transcription factor 3)
- C6orf62 (chromosome 6 open reading frame 62)
- CACNB2 (calcium voltage-gated channel auxiliary subunit beta 2)
- CASP10 (caspase 10)
- CASP2 (caspase 2)
- CCDC25 (coiled-coil domain containing 25)
- CCDC33 (coiled-coil domain containing 33)
- CCHCR1 (coiled-coil alpha-helical rod protein 1)
- CD207 (CD207 molecule)
- CD7 (CD7 molecule)
- CDK19 (cyclin dependent kinase 19)
- CETN3 (centrin 3)
- CIB2 (calcium and integrin binding family member 2)
- CIRBP (cold inducible RNA binding protein)
- CISD1 (CDGSH iron sulfur domain 1)
- CLCN6 (Cl-/H+ antiporter 6)
- CLDN18 (claudin 18)
- CLEC11A (C-type lectin domain containing 11A)
- CMPK1 (cytidine/uridine monophosphate kinase 1)
- COPS7B (COP9 signalosome subunit 7B)
- COPS8 (COP9 signalosome subunit 8)
- CPNE3 (copine 3)
- CREBL2 (cAMP responsive element binding protein like 2)
- CTSD (cathepsin D)
- CYP51A1 (cytochrome P450 family 51 subfamily A member 1)
- DBP (D-box binding PAR bZIP transcription factor)
- DCP1A (decapping mRNA 1A)
- DCPS (decapping enzyme, scavenger)
- DLEC1 (DLEC1 cilia and flagella associated protein)
- DNAJC2 (DnaJ heat shock protein family (Hsp40) member C2)
- DNASE2 (deoxyribonuclease 2, lysosomal)
- DOCK6 (dedicator of cytokinesis 6)
- DR1 (down-regulator of transcription 1)
- DUSP3 (dual specificity phosphatase 3)
- DUSP7 (dual specificity phosphatase 7)
- EDA2R (ectodysplasin A2 receptor)
- EPAS1 (endothelial PAS domain protein 1)
- EPB41L1 (erythrocyte membrane protein band 4.1 like 1)
- EPOR (erythropoietin receptor)
- FASTKD2 (FASTK mitochondrial RNA regulator 2)
- FBRS (fibrosin)
- FBXO9 (F-box protein 9)
- FNDC3A (fibronectin type III domain containing 3A)
- GAL3ST1 (galactose-3-O-sulfotransferase 1)
- GAPDH (glyceraldehyde-3-phosphate dehydrogenase)
- GNG12 (G protein subunit gamma 12)
- GUSB (glucuronidase beta)
- GUSBP11 (GUSB pseudogene 11)
- H2AC11 (H2A clustered histone 11)
- H2BC8 (H2B clustered histone 8)
- H4C6 (H4 clustered histone 6)
- HADH (hydroxyacyl-CoA dehydrogenase)
- HMBS (hydroxymethylbilane synthase)
- HOXD10 (homeobox D10)
- IDH3A (isocitrate dehydrogenase (NAD(+)) 3 catalytic subunit alpha)
- IFI44L (interferon induced protein 44 like)
- IGHM (immunoglobulin heavy constant mu)
- IL15 (interleukin 15)
- INPP1 (inositol polyphosphate-1-phosphatase)
- ITCH (itchy E3 ubiquitin protein ligase)
- ITGA10 (integrin subunit alpha 10)
- ITGA8 (integrin subunit alpha 8)
- KIR3DL1 (killer cell immunoglobulin like receptor, three Ig domains and long cytoplasmic tail 1)
- KRIT1 (KRIT1 ankyrin repeat containing)
- LHCGR (luteinizing hormone/choriogonadotropin receptor)
- LSR (lipolysis stimulated lipoprotein receptor)
- METRN (meteorin, glial cell differentiation regulator)
- MRPS16 (mitochondrial ribosomal protein S16)
- MTCL1 (microtubule crosslinking factor 1)
- NMRK1 (nicotinamide riboside kinase 1)
- NOTCH1 (notch receptor 1)
- NPEPL1 (aminopeptidase like 1)
- NUP188 (nucleoporin 188)
- NUP210 (nucleoporin 210)
- NVL (nuclear VCP like)
- OPLAH (5-oxoprolinase, ATP-hydrolysing)
- P2RY14 (purinergic receptor P2Y14)
- PEX11A (peroxisomal biogenesis factor 11 alpha)
- PIN1 (peptidylprolyl cis/trans isomerase, NIMA-interacting 1)
- PKLR (pyruvate kinase L/R)
- PKP3 (plakophilin 3)
- PLXND1 (plexin D1)
- POLE2 (DNA polymerase epsilon 2, accessory subunit)
- PPIL2 (peptidylprolyl isomerase like 2)
- PYGL (glycogen phosphorylase L)
- RBCK1 (RANBP2-type and C3HC4-type zinc finger containing 1)
- REEP4 (receptor accessory protein 4)
- RETREG2 (reticulophagy regulator family member 2)
- RREB1 (ras responsive element binding protein 1)
- RRN3 (RNA polymerase I transcription factor RRN3)
- RSRP1 (arginine and serine rich protein 1)
- SMIM7 (small integral membrane protein 7)
- STK38 (serine/threonine kinase 38)
- TADA3 (transcriptional adaptor 3)
- TAX1BP1 (Tax1 binding protein 1)
- TFDP1 (transcription factor Dp-1)
- TICAM1 (TIR domain containing adaptor molecule 1)
- TLR5 (toll like receptor 5)
- TMCO1 (transmembrane and coiled-coil domains 1)
- TMEM109 (transmembrane protein 109)
- TPD52L2 (TPD52 like 2)
- TSPAN6 (tetraspanin 6)
- WASHC4 (WASH complex subunit 4)
- WIPI1 (WD repeat domain, phosphoinositide interacting 1)
- WNT7A (Wnt family member 7A)
- WSB2 (WD repeat and SOCS box containing 2)
- ZNF274 (zinc finger protein 274)
- ZNF329 (zinc finger protein 329)
- ZNF586 (zinc finger protein 586)
